Organism: Homo sapiens
Source: Harmonizome dataset LINCS L1000 CMAP Signatures of Differentially Expressed Genes for Small Molecules
Set type: small molecule perturbation
Association: gene-small molecule associations by differential expression of gene following small molecule perturbation
Measurement: gene expression by L1000 assay

Increased expression (20):
- ALOX5 (arachidonate 5-lipoxygenase)
- ANPEP (alanyl aminopeptidase, membrane)
- BBOX1 (gamma-butyrobetaine hydroxylase 1)
- CD24 (CD24 molecule)
- CHI3L1 (chitinase 3 like 1)
- CLDN10 (claudin 10)
- CPB1 (carboxypeptidase B1)
- DLK1 (delta like non-canonical Notch ligand 1)
- ELANE (elastase, neutrophil expressed)
- H1-2 (H1.2 linker histone, cluster member)
- HERPUD1 (homocysteine inducible ER protein with ubiquitin like domain 1)
- HSPA6 (heat shock protein family A (Hsp70) member 6)
- IKZF1 (IKAROS family zinc finger 1)
- JCHAIN (joining chain of multimeric IgA and IgM)
- MAN1A1 (mannosidase alpha class 1A member 1)
- MS4A3 (membrane spanning 4-domains A3)
- NPTX2 (neuronal pentraxin 2)
- PELI1 (pellino E3 ubiquitin protein ligase 1)
- RGCC (regulator of cell cycle)
- SCGB1D2 (secretoglobin family 1D member 2)

Decreased expression (9):
- LGALS3BP (galectin 3 binding protein)
- GPRC5A (G protein-coupled receptor class C group 5 member A)
- BST2 (bone marrow stromal cell antigen 2)
- F3 (coagulation factor III, tissue factor)
- IGFBP7 (insulin like growth factor binding protein 7)
- PURA (purine rich element binding protein A)
- ALDH1A3 (aldehyde dehydrogenase 1 family member A3)
- SRSF6 (serine and arginine rich splicing factor 6)
- SPTBN1 (spectrin beta, non-erythrocytic 1)

Gene set: BRD-A95513702_-666_MCF7_6.0_h_10.0_um
